Gene set: AE-18-ZM98_1uM
Species: Homo sapiens
Database: Harmonizome dataset NIBR DRUG-seq U2OS MoA Box Gene Expression Profiles
Description: Dose=1uM, (4-(3,4-difluorophenyl)piperazin-1-yl)((4S,4aS,8aR)-2-((S)-3-(6-methoxypyridin-3-yl)-2-methylpropyl)decahydroisoquinolin-4-yl)methanone fumarate, Somatostatin srif1C (sst3) Antagonists targeting SSTR3 (Novartis, 9871544)
Link: https://pubchem.ncbi.nlm.nih.gov/compound/9871544
Set type: drug perturbation
Association: gene-drug perturbation associations by differential expression of gene following drug perturbation
Measurement: gene expression by RNA-seq

Increased expression (58):
- RPS14 (ribosomal protein S14)
- COX8A (cytochrome c oxidase subunit 8A)
- RPL37A (ribosomal protein L37a)
- COX6B1 (cytochrome c oxidase subunit 6B1)
- ATOX1 (antioxidant 1 copper chaperone)
- NDUFA9 (NADH:ubiquinone oxidoreductase subunit A9)
- VPS28 (VPS28 subunit of ESCRT-I)
- ROMO1 (reactive oxygen species modulator 1)
- S100A2 (S100 calcium binding protein A2)
- RPS15 (ribosomal protein S15)
- RPS27 (ribosomal protein S27)
- CST3 (cystatin C)
- NDUFA3 (NADH:ubiquinone oxidoreductase subunit A3)
- TIMP1 (TIMP metallopeptidase inhibitor 1)
- HDGF (heparin binding growth factor)
- FKBP2 (FKBP prolyl isomerase 2)
- SHISA5 (shisa family member 5)
- DDIT4 (DNA damage inducible transcript 4)
- EPHA2 (EPH receptor A2)
- NDUFA13 (NADH:ubiquinone oxidoreductase subunit A13)
- ASL (argininosuccinate lyase)
- LAGE3 (L antigen family member 3)
- KRT17 (keratin 17)
- SEC61A1 (SEC61 translocon subunit alpha 1)
- RPL38 (ribosomal protein L38)
- RPLP2 (ribosomal protein lateral stalk subunit P2)
- MTLN (mitoregulin)
- NAA10 (N-alpha-acetyltransferase 10, NatA catalytic subunit)
- YDJC (YdjC chitooligosaccharide deacetylase homolog)
- GAPDH (glyceraldehyde-3-phosphate dehydrogenase)
- MRPL52 (mitochondrial ribosomal protein L52)
- TNIP1 (TNFAIP3 interacting protein 1)
- NDUFB10 (NADH:ubiquinone oxidoreductase subunit B10)
- MVP (major vault protein)
- SCAND1 (SCAN domain containing 1)
- AURKAIP1 (aurora kinase A interacting protein 1)
- TMEM9 (transmembrane protein 9)
- SSR4 (signal sequence receptor subunit 4)
- RPL18A (ribosomal protein L18a)
- MOGS (mannosyl-oligosaccharide glucosidase)
- TUFM (Tu translation elongation factor, mitochondrial)
- ERGIC3 (ERGIC and golgi 3)
- S100A9 (S100 calcium binding protein A9)
- RPL28 (ribosomal protein L28)
- PAFAH1B3 (platelet activating factor acetylhydrolase 1b catalytic subunit 3)
- RPL18 (ribosomal protein L18)
- ZNRD2 (zinc ribbon domain containing 2)
- IER3 (immediate early response 3)
- CIB1 (calcium and integrin binding 1)
- LMNA (lamin A/C)
- FAAP20 (FA core complex associated protein 20)
- RPS3 (ribosomal protein S3)
- PTCH2 (patched 2)
- MLF2 (myeloid leukemia factor 2)
- RPL37 (ribosomal protein L37)
- GSDMD (gasdermin D)
- NF2 (NF2, moesin-ezrin-radixin like (MERLIN) tumor suppressor)
- TMEM109 (transmembrane protein 109)

Decreased expression (89):
EIF1, ARMCX2, YBX1, TMEM263, KTN1, RPS4X, GTF2F2, PCLAF, HIGD1A, RFK, MRPL9, MAGEA12, NAP1L1, RRM2, HSBP1, CAPZA1, CEP55, YWHAQ, MAGED1, MED20, MTHFD2, FSTL1, EID1, RPL23, WAPL,
RPS8, LDHB, SRP14, GNL3, COG2, RB1CC1, PCNP, EEF1A1, MAGEA1, SLBP, MTPN, SFPQ, PPP1CC, SMIM12, YBX3, PCDHB16, PPP2CB, PAFAH1B2, RPL4, RPL6, RAN, ATP5PF, PSMG3, ARL6IP1, TRIP12,
MRFAP1, GTF2H2, LIN52, PRDX3, ARFGAP3, TXNL1, ANKRD50, LAP3, PLAGL1, GABARAPL2, TMEM245, HSPA14, RABL3, POLR2D, RHOA, COPA, EIF4G2, NDC1, MORF4L1, NPM1, FKBP3, COQ10B, CCT2, EIF2S2, CDC42BPA,
INTS10, TMED10, DHODH, DTD1, TTC39C, HSPA1A, CLPTM1L, PCLO, NLRP2B, DHRS2, ERH, ENOPH1, RPL9, C12orf75
